Gene list: KIT
Species: Homo sapiens
Database: Harmonizome dataset LINCS L1000 CMAP CRISPR Knockout Consensus Signatures
Description: v-kit Hardy-Zuckerman 4 feline sarcoma viral oncogene homolog. This gene encodes the human homolog of the proto-oncogene c-kit. C-kit was first identified as the cellular homolog of the feline sarcoma viral oncogene v-kit. This protein is a type 3 transmembrane receptor for MGF (mast cell growth factor, also known as stem cell factor). Mutations in this gene are associated with gastrointestinal stromal tumors, mast cell disease, acute myelogenous lukemia, and piebaldism. Multiple transcript variants encoding different isoforms have been found for this gene. [provided by RefSeq, Jul 2008] (NCBI Entrez Gene Database, 3815)
Link: https://ncbi.nlm.nih.gov/gene/3815
Set type: gene perturbation
Association: gene-gene associations by differential expression of gene A following perturbation of gene B
Measurement: gene expression by L1000 assay

Increased expression (249):
COQ8A, DLK1, EPHB2, CDC25B, CKM, CEACAM5, TTN, CADM1, MAGEA3, MB, TNNC2, IFI6, ENO3, SIRT3, TGFBI, CASP10, TPPP3, DNM1L, MYL1, SLN, TNNC1, MYL2, GREB1, ACTA1, KLHL41,
KDM3A, TSPAN8, EXPH5, GNAS, PPP1R13B, SPON2, CHKB, ASS1, TUBA1A, SYNE2, TNNT1, ACTN2, GPNMB, EIF1AY, IFI27, PDGFRL, ADO, SMPX, SERPINF1, MX1, TNNI1, IGFBP5, CLDN3, TUBB6, RHOBTB3,
RPS4Y1, MYL11, COL2A1, NPIPB3, CSRP3, FXYD1, VEGFA, RRBP1, GMPR, LDB3, COL9A3, MUC5B, TMC5, LGALS3BP, HPCAL1, MSLN, PACSIN2, PLAGL1, CPE, TNNI2, PDLIM3, FN1, CD99, MXRA7, RPS6KA5,
BCAT2, RGS16, RETREG1, ID4, ATP2A1, ANGPTL2, ACP5, ANXA4, MYOZ1, PTP4A3, SFRP4, HGSNAT, OPN3, ISLR, RAB40B, FKBP9, H1-0, PRKAR1A, GSE1, BPIFA1, DNAJB2, EGFL6, PLA2G2A, PYGM, FAM171A1,
DPYSL3, ALDH1A2, GOLGA8H, GUCY1A1, IL13RA2, LIF, SOBP, LGALS1, MTUS1, CHN2, DNAJC12, LY6E, CRABP1, TPM3, RCBTB2, COG7, ID1, CEACAM6, FMOD, RNF43, LGR5, OLFM4, PRSS8, MYBPC1, ADARB1,
RNASE1, JCHAIN, DCN, TNS3, GAS7, CEP15, GUCY2C, PCOLCE, COL5A2, MYBPC2, DICER1, ESRP1, PDLIM5, EPHB3, HMGN3, A2M, CBFA2T2, LRRC17, WT1, MLF1, GALC, NBL1, NUPR1, ARG2, CD93,
STK38L, MLPH, PLXNB2, KDM5D, ACTA2, DPYSL2, COL9A2, GAS2, NCF2, MYH2, NFAT5, MYCL, ANK2, GATA6, CDK19, KLK11, LAMA4, CKMT2, TSPYL5, CASQ2, CYB5R3, RMND5A, SVIL, HK2, TCAP,
EGR2, LPIN1, RNF144A, MITF, OAS3, DEGS1, HSPA2, HMBOX1, IFT57, FILIP1L, MYOT, DCLRE1C, NFE2L3, GUSB, NFATC3, SLC7A8, DSC2, NMU, ARHGAP44, MYH3, ZDHHC11, IMPA2, KLK10, IFITM1, PAEP,
PRELP, COL6A2, CAPN2, HILPDA, SPAG16, CTSK, FRZB, SLCO3A1, FNTA, MID1, ST6GALNAC2, SMAD6, MPHOSPH8, FGFR1, G0S2, COL6A1, TMX4, CCDC92, MYL6B, ETS2, DNMBP, TMEM45A, SLC12A2, NLRP2, CLIC5,
DYNLL1, IRF9, SINHCAF, ABCC1, DNAJA3, NID2, ADD3, SUN1, PFKM, SLCO4A1, RYR1, PCP4, AKR7A2, SOD3, LAMC1, HSD17B12, PIKFYVE, OBSL1, LGALS3, CFI, LRRC15, TSPAN4, MYRF, MAD1L1

Decreased expression (250):
MRPS16, PCCB, PSIP1, ABCG2, TGFBR2, SLC1A1, LTF, MAMLD1, GATA3, SNAP25, TCN1, ESR1, CD59, BASP1, S100A9, TNC, CA2, IFRD2, KRT7, PDZK1, GOLT1B, GRIA2, ANPEP, TLR4, TFPI,
PRDX2, GLDC, S100A8, TMEM47, PLP1, ABCC5, PTPRZ1, C2CD2, RGS1, EDNRB, ASPH, CA12, KRT5, PLAAT4, SCGB2A2, FBXO11, ARHGDIB, UGT2B28, ARG1, UQCRH, PMP2, ANXA1, CXADR, NPY1R, S100A12,
NOTCH1, BEX1, MNDA, AQP3, CXCR4, GBA3, NTS, FBN2, STOM, BLVRB, CXCL12, KRT14, SCRG1, S100P, STMN2, MS4A3, TP63, EVI2A, CYBA, SELENOW, VSIG4, TOB1, TIMP4, DNAJC6, NAT1,
SCD5, MGAM, CLU, BSG, P2RX5, KRT20, PLAT, ABCA1, TRPS1, SFXN1, MICB, HMBS, GAD1, SCAMP1, ABCB1, MPPED2, CXCL6, AOX1, THBS1, SLC14A1, KRT15, DEFA4, ETNPPL, STAP2, AMIGO2,
IL15, ZEB2, IL6ST, GCLM, MACIR, AK4, CSTA, ASPA, IL7R, OLIG2, DLG5, PTPRG, HBD, IRX5, MIR22HG, NME4, L1CAM, ME1, ADIRF, CCL19, YIF1A, CA10, CD2, STOML2, TM4SF20,
S100A2, BAALC, RPS14P3, LEPR, GALNT14, NQO1, ANXA10, TXNDC9, CTSZ, BRINP1, ITK, CEACAM8, MED1, LSM3, SERP1, TAC1, CDH2, CLC, C1QB, TESC, CLCA4, SLC25A37, ADH1B, F2RL1, ALDOB,
GYPC, CAMP, TMEM160, UCP2, YIPF5, PTP4A1, ZHX2, PDE4B, SELENOT, PITPNC1, AKAP7, MREG, UGCG, ACSL4, KLRB1, HSD17B2, CRIM1, FGF2, DKK1, HOXB7, EFEMP1, MFAP5, CXCL8, KRT13, ADAMDEC1,
FABP4, NMD3, CAMK2N1, HMGCS2, PLGRKT, DNAJC9, HNRNPAB, LGALS13, ADORA3, SLIT2, GPR88, CRABP2, TFPI2, PSAT1, CCR7, GHITM, PPP1R16B, ADH5, DCAF10, MAN1A1, HOXC6, OLFM1, TNFAIP2, IKBKE, COL8A1,
TXN, SGCG, DLD, SLC4A4, GRAMD2B, BCAT1, TM4SF4, NHERF1, FAM107A, IQGAP2, CNN1, BST2, ZNF281, KLRC3, P2RY13, GOLGA8A, UGT2A3, VAMP1, MMP10, HES1, VCAN, PIP, PRG2, B3GALNT1, MAFB,
PTPRM, TOX, CDC37L1, KRT17, MS4A4A, TCIM, MDFIC, HEY2, HMGA1, IL33, NOSIP, BBOX1, SRPX, CRK, F2R, TMEM126B, FLRT3, FPR1, BCAR3, ACO1, SERPINB8, MPDZ, SLC6A8, VCAM1, CTSS
